Gene list: S1PR3 knockdown 96h HA1E
Species: Homo sapiens
Database: Enrichr library L1000 Kinase and GPCR Perturbations
Set type: genes differentially expressed after knockdown, knockout, mutation or overexpression of the named gene
Resource: https://clue.io/

Up-regulated or higher (300):
ACOT11, ACP1, ADAM15, ADAM2, ADGRB3, AGAP2, AGFG1, AK4, AKAP8L, AKIRIN2-AS1, AMELX, ANGPTL3, APOO, ARB2A, ARF1, ARHGDIA, ARHGDIG, ARMCX3, ARPC5L, ASB1, ASIC3, ASMTL-AS1, ATF5, ATG2A, ATP10D,
ATP4A, ATP4B, ATXN2L, ATXN3, AVPR1A, BCAN, BCL10, BCL7A, BLK, C14ORF56, CABP1, CACTIN, CBLIF, CBX8, CD19, CD1E, CDH8, CDHR2, CDK13, CDKL1, CDKN2B, CEACAM4, CELA2B, CENPQ, CEP152,
CEP97, CFAP43, CFAP46, CGA, CHMP5, CHST7, CNGA3, COL4A3, CORT, CPTP, CSN2, CSTF2T, CTAGE1, CTC1, CTPS2, CYP19A1, CYP2C8, DCTD, DELEC1, DGUOK, DHRS2, DLGAP1, DLGAP2, DMC1, DNAI4,
DNAJC12, DNM2, DOC2A, DOK2, DRP2, DTNB, DUSP9, EDC3, EEA1, ELSPBP1, ENOX1, EPO, ERICH1, EXOSC1, EXTL1, FAM13C, FAM153A, FAM174B, FAM215A, FAM224A, FAM76A, FCER2, FH, FKBP6, FKSG49,
FLT3LG, FNDC11, FOXJ1, FRK, FTSJ3, FUT9, GABRB2, GAGE1, GJA5, GLRB, GP5, GPR25, GPR88, GPRC5B, GRPEL1, GRPR, GTF3C5, GTPBP1, GUF1, HAO1, HECW1, HSD3B1, HTN1, HTR6, HYOU1,
IFIH1, IFIT2, IFNA1, IFNA10, IFNA4, IFNW1, IMP4, INHBA, INTS9, IQCB1, IQSEC2, IRF5, IST1, JUND, KCNE1, KCNJ6, KCNMB2, KDELR1, KIF24, KLF11, KLHL18, KLHL29, KLRA1P, KNL1, LARP7,
LHX3, LINC00472, LINC00588, LINC00837, LOC100127886, LOC100287483, LOC257152, LRRC49, LRRC8B, MAMLD1, MAPK8IP1, MAST2, MCC, MCF2L2, MDH1, MEOX2, MLLT1, MLLT10, MMACHC, MOB3B, MRAS, MRPL41, MTNR1A, MUC3A, MYB,
MYO7B, NACA2, NAP1L2, NBEA, NFASC, NFKB2, NFX1, NMBR, NMT1, NPPB, NR1H2, NUCB1, NUP153, NUP93, OARD1, OFD1, OR2F2, OR3A3, OR7A10, OR7C1, OR7E24, PCDHGB6, PCNX1, PCSK6, PDCD2,
PDCD6IP, PDE1B, PEX5L, PGK1, PHACTR2, PHF24, PLA2R1, POLG, POLG2, PPAN, PPARA, PPM1A, PPP5C, PPY, PRKCE, PSMB9, PSORS1C1, PTGFR, QKI, RAB35, RAB3GAP2, RALGPS1, RAPSN, RASA2, RASAL2,
RBM28, RBP4, RECQL5, RFWD3, RLF, RLN2, RNF186, RORB, RPA4, RREB1, SAA3P, SAP130, SAP30L-AS1, SCUBE3, SEMA4F, SH3BP1, SHH, SIGLEC8, SLC22A6, SLC25A14, SLC25A31, SLC6A12, SLC6A2, SLC6A9, SMAD5-AS1,
SMARCB1, SMIM8, SNAPC3, SOX15, SOX2, SPA17, SPACA1, SPINT3, SPO11, SSRP1, STX16, STX17, STX7, SYT12, TAOK1, TF, TIAM2, TLN2, TM4SF5, TMOD2, TNFRSF13B, TNN, TNNI3K, TP53BP1, TPSD1,
TRIM15, TRIP11, TSSK1B, TTC4, TTLL3, TUBG2, UBAP2, UBXN1, VENTXP1, VPS11, WAPL, WARS1, WDR62, WNT2B, XRCC4, ZBTB33, ZBTB40, ZCCHC4, ZCWPW1, ZFR, ZNF205-AS1, ZNF214, ZNF391, ZNF787, ZNF80

Down-regulated or lower (300):
ARHGAP1, CDH10, ASAP3, REEP2, AMBN, UPF2, ANAPC15, UCP3, C3AR1, ACTA2, DDX47, DEDD, MASP1, ZNF460, LENEP, MAP4K4, FGF23, H1-1, ZNF35, AFF2, TDRKH, THAP3, PIGN, DCLRE1B, IGHG1,
DOLPP1, GRK6, PROS1, GABRA6, SLC14A2, DNAAF8, LIG3, KBTBD4, OTC, B3GNT4, KCNF1, CCR4, CACNA2D3, SEC24C, EHMT1, GPR50, ANKH, IL3, LAMA1, SLC5A5, UBAC1, EBI3, G6PC2, TBX5, SEMA3B,
SLC8A1, CEP250, CLPB, DPY19L1P1, PLEKHA5, TIAM1, KLC1, LSS, XCR1, GDNF, MGAT3, MS4A5, SF3B3, ALOX15B, CYP3A43, ELAC1, SLC9A7, MRPL48, SKIC3, EEF1G, CYP2D6, ALOXE3, LIMK1, THOC7, FZD10,
BCO1, SMPD1, BAZ2B, CNNM3, VAV3, MYL6B, DRC11, ZNF408, CD1C, GRIN2C, PGAP4, DLL3, SREK1, ATF6B, CRY2, GNPAT, ZNF335, UPK3A, LOC254896, PTCH2, SCNN1G, RPS23, KLF1, IL1RAPL2, LMAN1L,
IL21, HSPA1L, SLC16A8, DUSP13B, FKTN, FBXW4, MTOR, CDH22, KCNC3, SDC1, ZKSCAN3, KRT36, RDH8, TAF6L, DHCR7, APOC4, FOXA2, ZBTB7C, APOE, TTC31, GDF5, DAO, RPL4, COMMD9, CCN2,
SEMA4G, HAX1, RAB30, FRMPD1, ABCA2, CLDN16, KLHL12, TIMM23, NPY4R, KIF15, TEDAR, LOC79999, FLJ11710, ZSCAN16, DESI2, QPCT, GINS2, F11, MTMR3, MYO9A, PAIP1, ONECUT1, NDST4, PACC1, EBF2,
FOXE1, LOC157627, FBXO22, MTNR1B, ANP32A, GAPDH, GABRR2, TMOD1, WNT6, MYT1, SLCO1B1, TP53TG5, EMC3, NAGLU, GMCL1, L2HGDH, AMELY, WNT8B, PCP4, TLE6, LTBP2, CYP24A1, IFNA2, ATP1A2, ADAM12,
PPP2R5B, RPS17, ADAM20, TNK1, NAP1L1, PIN1P1, C6orf120, MSN, ZWINT, ACAP2, EXOG, PVT1, OGG1, CYP2C19, NOP10, UGGT1, DCAF1, CIAO1, CARD14, GPR75, ACAD10, EVA1B, CENPN, TM9SF1, NCLN,
ZNF197, FBRS, ERBB2, TRBV10-2, ZNF334, GFOD2, EDAR, GSTT4, PHLDB1, CDX2, CHRM5, RALGAPA1, CAPN10, RPL19, KLHL11, ADGRE3, TNKS, TTC23, ZSCAN32, IPO4, PRRG3, ZMPSTE24, RND3, PIP4K2B, CHRM4,
SLC30A5, PDHA2, THAP11, TXNRD1, LBR, HARS1, NTN3, UNC45A, LOC100129648, ZNRF4, RHOT1, ST8SIA2, SELP, MOS, PBXIP1, PPP1R2C, TTLL1, TBL1Y, FASTK, PRR34, ATP8B2, RABIF, SH3TC2, GFER, OR1D2,
LINC01963, DNAAF5, SLC6A5, SYDE1, KDM4D, SLC4A8, DCAF8, GRM4, RPS4X, SULT4A1, ACACA, AQP9, LTC4S, TP53AIP1, SPAG8, CPNE3, INPP4A, ANKRD34C, GLT8D2, CAPN11, CEMIP2, BDNF, CCDC92, GPD1, PFDN1,
PHF2, HOXB3, ALG12, RPLP0, MYL9, GJB3, FGFR4, NEK3, POLL, CCT8L2, AOC4P, PTOV1, SEPTIN8, PRELP, F2RL1, ITGAE, LOC730227, CCL25, POGLUT1, DNMT1, CST8, TEX13B, MTMR8, FGF6, HOXD12
